BRD-K02159791
Homo sapiens, Harmonizome dataset LINCS L1000 CMAP Chemical Perturbation Consensus Signatures

Set type: small molecule perturbation
Association: gene-small molecule associations by differential expression of gene following small molecule perturbation
Measurement: gene expression by L1000 assay

Increased expression (193):
SATB1, PTPN4, USP32P2, GLG1, MAP3K4, AUTS2, HERC1, SRSF11, BTN3A2, SF3A1, CDYL, EHHADH, TPCN1, SYNE1, TPR, MLLT3, LTN1, MYO9A, RBPJ, TBC1D4, ZNF318, PGM3, FBXO34, USP48, STS,
ZBTB38, GSPT2, PLCB4, TRIM24, CSF2, KIF2C, TMCC2, BTN3A3, S100PBP, IPCEF1, CERK, FAM20B, AMT, TENT4A, USP24, ROR1, MAN1A2, MAPK1IP1L, KIF2A, ADGRL2, SLCO1B3, ADD2, ANKRD13C-DT, PRPSAP2, RALBP1,
RAF1, BTN3A1, EIF3L, TLN2, CALCOCO1, P2RY13, CSDE1, EPB41L2, TRIM58, PHKB, EPS15, GIMAP5, UBE2J1, PDGFRA, DHX29, ALDH9A1, C2, SRSF4, RAD17, MINK1, VCL, FBXO28, UBR2, OLFML3, DYRK1A,
BCLAF1, YES1, RGN, ARHGEF12, BCL2L14, RAB6A, ATP13A3, RERE, TNS3, DDAH1, APP, PLAAT1, NLGN4X, FAM50B, ADAR, PPFIA1, KIF21B, SETD1B, HIPK1, PPP2R5E, MBTPS1, ITGA4, MTMR3, SOS2, TGOLN2,
IGHMBP2, KMT5B, ECHDC2, RNF144A, BRD8, ECT2, TMEM109, POFUT2, HSD17B4, RAPGEF2, ELMO1, SLC30A5, CXCL1, RHCE, PRKCQ, RPS24, OTUD4, DROSHA, FBXO7, NAV3, NUP153, SSH1, HECTD4, PNISR, SMARCA2,
RNF44, MTREX, SLC35E2B, C1GALT1, ANKS1A, PAPOLA, GSAP, SF3B2, MAP2K4, UBE2Q1, SELENBP1, NID2, CKAP5, SLC7A7, ZC3H11A, RAC1, LDLRAP1, USP1, WWC3, YY1AP1, EBI3, SOX13, NID1, VPS39, SELPLG,
SART3, ANKRD11, RNF11, WDR26, TEX2, GOLPH3L, KHDRBS3, OFD1, FBXW11, NCOR1, RBPMS, MORC2, RAD21, SLITRK3, EFCAB14, CETP, MAML1, NMNAT2, KCTD3, USP25, PPWD1, RNASE3, ARHGEF6, ARGLU1, ZBTB40,
JADE1, SRPK1, UBA5, DENND4B, MARK1, GCLC, INTS8, CRTC3, RBM4B, PRPF3, UBR4, BCHE, DPYD, CCPG1, TTC3, CELF2, FOXO3, TUG1

Decreased expression (262):
SERTAD3 SLC16A6 H2AC13 H2AC14 PPP4C ARF5 DCTPP1 ARHGDIG MXD4 TBX1 IGFLR1 MYCNOS PEX16 COX5B PMVK PRR34 NPM3 BCL7C NT5C DDA1 GBX2 ATP6V0B AMDHD2 ZNF771 GPS1
TRAPPC2L PXMP2 CYB561D2 PRRG2 GFER FBXO40 SERHL2 NUTF2 RTEL1 ZNF428 NUDT18 ORMDL2 COPS8 FBXO2 OXLD1 TOLLIP STK16 PPP4R4 SCAND2P TIMM8B NDUFAB1 GPR68 RRP9 NAALADL1 TRMU
ACSM1 ASMTL-AS1 CXCR5 OR1A1 SIVA1 LYPD3 RAC3 SKIC8 TMEM208 UBIAD1 GPX1 CRIP2 TMEM127 ZDHHC24 MRPS7 KLF5 PLA2G10 MRPL23 SLC35H1 MPDU1 SFMBT1 DDT LMX1B CIAO1 LCN1
MRPL34 GATB SLC2A11 SGCA UBE2M TRPM8 MRPS12 BICDL1 H1-1 PRKAG1 PROCR RAB40AL FADS3 TXNL4A AP4M1 ABCD1 CBX8 PSMD8 ZSCAN2 HRK ID3 TREX2 BARX2 HAUS7 CHRNA9
SNN NOL12 SLC7A10 RER1 DGCR6L RAB5IF PDAP1 MB DIO2 H2AC18 CLDN18 SNX17 RRP7A ERH GLTP RHOC SNRPB P2RX3 MAB21L2 CCDC85C MOB3B MYBPC1 NOS3 SLURP1 AGPAT2
NAGPA EEF1D CAMK1D ZNF557 CENPX EFNA4 ZMAT5 MRPL17 MED28 GSN MGMT IRX4 FAM215A NBR2 VWA7 MRPS18A MAPK4 NSMF MRPL12 CAMK1 VAMP5 HRAS CHMP6 HSD17B2 SGPP1
CRADD TIMM10 CREB3 IL17RC MBL1P MZT2A S100A4 SLC6A11 SAP30BP CIB1 CLUL1 MARK2 CYP1A1 CRLF1 SERPINI2 TMEM160 OASL KCNH4 HIGD1A PSPN CARHSP1 OSGEPL1 MPV17 ZNF343 DLX6
GDAP1 SS18L2 EIF4A1 PRMT1 MNMIP1 H3-3B ABCB8 SPINT3 ZNHIT1 ANTKMT MT1E TOMM22 ERF KCNK13 POLR2J EYA4 TIMM23 GLB1 HMOX2 TPM3 ABO KCNQ2 DHRS2 SPAG8 DUX4L8
ESPN PPP1R37 ELP3 CACNA1E GADD45GIP1 CWF19L1 SLC35F6 ZNF576 TIGAR THRAP3 FCRL2 FSCN2 SYNPO2L PNO1 SPIDR BAG1 ID1 SPINK5 SPPL2B PRDM8 S1PR4 OSGEP SLC12A4 DCAKD HEMK1
SMPD2 CDSN PQBP1 MRPL19 GFI1 NFU1 EIF5A BATF RFX2 MED31 EEF1A2 SPHK1 PAX3 HNF1B NAA10 PCDHA10 MATN4 ZNF593 BCAS4 OSBPL7 ROR2 LINC01587 RPL35 ABHD11 TMC7
SNCB DEF8 RAB40C TWF2 RNF25 RPA3 SCCPDH SEC14L2 PDCD1 CLEC10A ABR RMDN1
